HDAC1 KD human GSE22366 sample 1412
Homo sapiens, Enrichr library Gene Perturbations from GEO

Study: GSE22366
Set type: genes differentially expressed after knockdown, knockout, mutation or overexpression of the named gene
Resource: http://www.ncbi.nlm.nih.gov/geo/

Up-regulated or higher (306):
SLC30A9, TAGLN2, FDFT1, MS4A3, S100A10, PSTPIP2, DHCR24, SCAMP2, DBI, DAD1, GABARAP, HSBP1, GMFG, RPS13, PFDN5, ACTG1, TMEM97, POLR2G, LOC728896, UBE2Z, TPSAB1, CYB5B, LOC643287, IER3, RTN4,
SEC11A, DAPK1, CCND2, LAT, CBFB, DCP2, BLCAP, MAPK6, FAM111A, ZNF747, SERPINB1, COX8A, PNMA1, GOLT1B, MPO, HBE1, RPS20, DPYSL2, SET, SPRY2, CNN2, SRP9, GNAI1, PALM2AKAP2, LAPTM5,
NHLRC2, LIF, RAB6C, COXFA4, FAM171A1, ECHS1, TIMP1, CUTA, MFF, HEY1, ACSL4, HECA, CCRL2, DYNLRB1, DAZAP2, ACTMAP, RPL15, CD63, S100A11, SCD, CMPK1, ALDOC, TRIP12, CCNL1, CKLF,
CD69, OSTM1, FNBP1L, ID2B, BTAF1, RPS21, HMGCR, CCNG1, EFR3A, UXT, ACTR2, NPC2, CLEC2B, IL2RG, DECR1, ANXA2, SYPL1, NET1, H3P6, CD9, SSR2, HSD17B12, ACTR3, NTS, RNASE2,
KDELR2, B2M, SARAF, ATP5F1E, LYPLA1, PKM, NEK7, RALA, TMED7, ATP1B3, MIF, PPIB, CPNE3, CRYZ, GNS, CCNI, SEC22B, RNASE6, PIP4K2C, UBA52, SEC23A, PPBP, GATAD2A, ARL8B, ABLIM1,
INSIG1, RAC2, RAP2C, SEC61G, PROS1, GBE1, GCH1, PNPO, TOMM20, RNASE3, CIRBP, LAPTM4B, SRP19, SAMSN1, IFITM3, MLLT11, CD52, H3-3B, SH3BGRL3, P4HA1, ATP5MC3, CNIH1, PARL, ID2, IL1B,
SLC25A5, CD99, LRRC8B, PRKCB, PRKAR1A, ACAT2, TMSB10, LOC643576, HMGN3, PDIA6, PTPN9, S100A11P1, HPGDS, ALDOA, SQLE, HNRNPH2, RPSA2, PTPN6, LOC728830, PTGS2, FCGR2A, FAU, STAP1, P2RY14, AACS,
NDUFA13, SNRNP27, UGDH, HMGCS1, SAT1, ERG28, MRFAP1L1, TNIP1, RPL13AP6, FDPS, PHTF2, CLIC1, PDLIM1, HBG2, MANF, CELA2A, VPS4B, TMEM59, RAB11FIP1, LEPROTL1, TMBIM6, SLC35F2, ARPP19, IER3IP1, TOR4A,
KIT, EGR1, CDC42SE1, DERL2, SFXN1, LOC391020, MSMO1, CA2, ARHGAP25, RPL24, FCER1A, ESYT1, MYL12B, PLPP1, SFXN3, NAP1L1, POLR1D, ITM2A, LCP1, FCER1G, SPRY1, MLC1, IDI1, CD53, PRG2,
MYL4, HIF1A, ANXA1, PPP6C, CMTM6, RAB1A, ARPC2, RSAD2, IER2, PSME4, VAPA, CCL2, HMGN2, CPA3, INHBC, APOC1, CHP1, DCPH1, CNOT6, RAB11A, ORAI3, LGALS1, CYP51A1, RGS10, CD55,
CALB1, YES1, ARHGDIB, RWDD2B, PF4, RPL13A, BCOR, JUND, CORO1C, TXNIP, NUP107, FKBP9, STK26, TPSB2, HCLS1, VWA5A, GALNT1, PLAC8, RAB13, VOPP1, EMP3, SELENOT, UQCR10, IQGAP1, AXL,
PRDX6, CCNB1IP1, SLC2A3, COX17, HBBP1, CS, SPN, SLC25A32, NME1-NME2, ARF4, SLC25A3, LDHA, IFITM1, EBP, PPP1CB, PJA2, CDCA4, CELF2, ARHGEF6, VAMP8, GPR65, PDGFC, INPP5F, HPGD, MORF4L2,
IFITM2, FADS1, TPST2, ARCN1, CREB3L2, TMEM127

Down-regulated or lower (294):
KLF1, LRRC47, LDHB, EEF1B2, MLLT3, COPS3, CELF1, PANK2, BZW2, PRR11, ZNF451, EPB42, NIP7, DNAJC2, MPP1, CAST, TIMM10, SRI, HMGB3, RRS1, IGF2BP2, TIMCC, GYPB, RBPJ, TSPAN13,
SLC7A11, C9orf78, CDH1, SMC4, HBB, ABCE1, LSM12, PCNT, SMS, DDX24, HLA-DRB3, ISCU, HMBS, PSMD1, RPL36, MBOAT2, HACD2, TRIAP1, SAE1, SUPV3L1, CD36, TPGS2, SOD1, RHD, RPL29,
AMMECR1, RPS4Y1, GLIPR1, CREG1, U2SURP, NOP10, YARS1, NPIPA1, TMEM123, CSF2RB, TALDO1, MXI1, RPS3A, GCLC, AREL1, CHPT1, UBE3C, HNRNPA1P50, EIF3D, EPS15, POLR2B, BCL11A, XPOT, GLCE, SRSF2,
FTL, BRD7, NUP43, UQCRB, HSPD1, CDK4, TOP1, KCNH2, COQ8A, FTH1P5, MAN2A2, LAMP1, SMC1B, EIF1, ARF1, LMO2, FTH1, HLA-DRB1, PSMD12, MRPS17, TACC1, METTL13, MRPS30, HLTF, ZMYND11,
PSMD6, NOLC1, SS18L1, MTMR4, NOP56, DDX1, PFKM, KRT18, RTRAF, TCERG1, RBM14, PCNA, CCP110, RPS6KA1, EIF4A2, NDUFS5, AKR1C3, PPP1CC, RUVBL2, NUP58, TMPO, HBS1L, MPC2, MCM4, EIF4G3,
DNTTIP2, SERINC5, FUT8, TARBP1, DCAF6, CD164, SLC7A5, RPL12, ENOSF1, TUBB3, TMEM50A, ATF4, GPNMB, FUCA1, R3HDM2, SELENOP, LYRM1, TRAK2, TUBB4B, CALU, NAT10, PAICS, BNIP3L, HARS1, PPIA,
HDGF, SLC25A15, ASNS, UNG, GYPC, HSPA8, ATP5F1B, PSMC5, PSMC6, PPP1R8, NACC2, HSPE1, STARD7, LOC440353, PABPC4, CSDE1, ERMAP, OLA1, MARS1, MREG, CCT6A, VEGFA, DDX21, RPS27L, ATP6V0E1,
EID1, GOLGA8A, RPL14, GYPA, SLC39A8, SH3BGRL, NIBAN1, RPL3P7, KHDC4, RPL21P119, MORF4L1, LOC728844, GARS1, MAT2B, HNRNPAB, PSMD7, CCT4, HSPA9, MPHOSPH10, ERBIN, HAGH, GNG10, RPL4, RPL3, RCL1,
EIF3A, TTC13, S100A6, PPOX, MYC, PITPNB, RBMX, MT1X, CCT2, EIF2S1, MRPL9, MYH10, HBA1, GRB10, PIBF1, SPTA1, PDHB, REXO2, PMP22, DNAJC9, DDIT4, RPL32, ELOVL6, ATP13A3, SMC6,
EIF1AY, MMADHC, TVP23B, GPHRB, EXOSC10, UTP14C, HBA2, TAF9, MRS2, MAPK1IP1L, SAV1, TMX2, TARS1, ALDH1A1, NPIPA2, CCDC59, HEBP1, BLVRB, MKNK2, MT2A, RFC4, TFRC, CST7, PLEK2, TUBA4A,
POLE2, IARS1, HDAC1, FUT1, MTO1, DLD, MAP4K4, SLC25A37, GLRX5, UBE4B, VRK1, GLRX, LARS1, TMEM9B, MRC1, EXOSC8, PRPF38B, TRMT13, SKP1, GTF3A, CAPRIN2, EPOR, WDR6, WDR12, CCNE1,
TP53, PAK1IP1, TFDP1, TIMM8B, SDAD1, RPS17, PTP4A1, DNAJC6, EPB41L2, DAAM1, PRDX2, SUZ12, MEX3C, NUP37, FMR1, AHSP, CXCR4, ADCY7, PPP4R1
